Organism: Homo sapiens
Source: Harmonizome dataset CM4AI KOLF21J CRISPRi Gene Perturbation Atlas
Set type: gene perturbation
Association: gene-gene perturbation associations by differential expression of gene A following perturbation of gene B
Measurement: gene expression by RNA-seq

Increased expression (258):
LRRD1 SIGLEC7 BATF FNDC7 GABRA4 KCNRG BIRC3 TRPV3 SFTPD BAAT PTGER1 EPHX4 PAX9 PDE7B PI15 PRICKLE4 NXPH3 PGAM2 TRIM15 FGL1 TM4SF1 NCF1 BLK CSH1 GNAT2
RPL3L CACNB3 MYL4 PRR29 LVRN RTP1 HIC1 SLC22A9 SPAG8 ALDH8A1 LHX1 EYA4 RPEL1 SPHK1 TMC8 TMEM79 TTLL9 C8orf74 NUDT18 NPIPA2 LRRC66 HYPK PRDM12 DENND6B CPLX1
SPINT4 CFHR3 FAM240A UNC93A UNC5CL DNAAF1 FMO2 FOXN4 WNT16 PCP4L1 GATA3 CSF2 DLK1 KY ELFN2 ERVW-1 SERTM2 GSG1L2 CLEC20A TEX46 DEUP1 CATSPERZ MAB21L4 TCIM H3-5
H1-6 LGSN GDF6 SAMD11 ZBTB16 IRF4 VIT LY6H SLC35D3 LIPF FAM3D TBX22 TBX20 KBTBD12 TSGA10IP CHRD AMBP OVOL1 CDKN2A PGC BHLHA9 ZNF575 C1orf162 S1PR1 SIM2
ANXA10 VSX2 LTC4S ASCL1 TRADD KISS1 GFI1B SSC5D NACA2 KLK15 MLIP ERMN PTPN20 GABRD EPHA5 RBM20 ACSM4 RAB3IL1 SHOX PTGDS IGFBP7 KCNN4 CCDC184 WFDC8 C11orf16
PSKH2 KLF4 SNX31 NOX1 GLOD5 UBQLNL RANBP3L DYDC1 SLC13A5 FIBIN CCDC27 ERICH3 TMEM139 TBC1D21 B4GALNT2 EIF3CL CCNO ADRA1B OTP ANXA1 ANXA8 EOMES TTC22 DRC7 LIF
SERPINC1 EVI2A OR52N4 AOC1 GSDMA VWC2L TMIGD3 ALLC MEIS1 RUMY3 OTOP2 ACTR3C SLC30A10 RPGRIP1 OTOP3 GPR62 CYP2C19 EFCC1 APOL6 CARD9 SERPINB4 ORM2 KCNA7 PLGLB1 OTUD6B
DSCAML1 RPS11 ARPC5 GLB1L PDZD7 RNASE1 AHNAK LOC102723564 CRIP3 CFAP44 PPP1R3F BCAR1 GSKIP TMEM232 TMPRSS2 MICAL1 ZC2HC1A BAZ1A CTPS1 B2M MYC TMEM201 HECA SESN1 THRAP3
CHML MYL6B RWDD3 KHDRBS1 USP14 CFAP276 SCN3B NIT1 WBP2NL HHAT TECTA PAH OR2H2 GYPE MATN4 SOX21 EPHA8 PLA2G4A PRKDC SERINC2 PSMD7 USP48 NET1 SOX4 ANKRD53
DOK1 PUS7 RINL DNMT3B ZNF180 TMEM131 KATNIP NASP DPAGT1 GPR108 ALS2 LMBR1L CRYZL1 TMCO1 KCNQ1 ELOVL7 NDFIP1 SIPA1 ASPHD2 ALDH1L2 MRFAP1 ETFB EPHB1 CDH24 SLC7A6OS
RFXANK CNEP1R1 CHMP2B RNF182 SLC60A1 TMUB2 USP10 SUOX

Decreased expression (103):
- ADAT3 (adenosine deaminase tRNA specific 3)
- ACBD6 (acyl-CoA binding domain containing 6)
- GIPR (gastric inhibitory polypeptide receptor)
- ACTL6B (actin like 6B)
- TRPA1 (transient receptor potential cation channel subfamily A member 1)
- TEX38 (testis expressed 38)
- ESR1 (estrogen receptor 1)
- PIK3AP1 (phosphoinositide-3-kinase adaptor protein 1)
- CRLF2 (cytokine receptor like factor 2)
- ADAMTS18 (ADAM metallopeptidase with thrombospondin type 1 motif 18)
- GRM6 (glutamate metabotropic receptor 6)
- ZNF597 (zinc finger protein 597)
- PLIN4 (perilipin 4)
- SLC26A8 (solute carrier family 26 member 8)
- ZNF557 (zinc finger protein 557)
- SLC22A13 (solute carrier family 22 member 13)
- INSYN1 (inhibitory synaptic factor 1)
- CRYZL2P-SEC16B (CRYZL2P-SEC16B readthrough)
- SPACDR (sperm acrosome developmental regulator)
- LRRK2 (leucine rich repeat kinase 2)
- RSPH10B (radial spoke head 10 homolog B)
- FBXO43 (F-box protein 43)
- H4C12 (H4 clustered histone 12)
- PLCL1 (phospholipase C like 1 (inactive))
- PDCD1LG2 (programmed cell death 1 ligand 2)
- TSPAN16 (tetraspanin 16)
- SMIM35 (small integral membrane protein 35)
- BRDT (bromodomain testis associated)
- TMEM225B (transmembrane protein 225B)
- ZNF547 (zinc finger protein 547)
- DRD4 (dopamine receptor D4)
- JAKMIP1 (janus kinase and microtubule interacting protein 1)
- SHANK3 (SH3 and multiple ankyrin repeat domains 3)
- TRIM25 (tripartite motif containing 25)
- ZDHHC19 (zDHHC palmitoyltransferase 19)
- ZNF888 (zinc finger protein 888)
- GTPBP3 (GTP binding protein 3, mitochondrial)
- TTC7A (tetratricopeptide repeat domain 7A)
- KPNA6 (karyopherin subunit alpha 6)
- TMOD1 (tropomodulin 1)
- ARMC5 (armadillo repeat containing 5)
- C12orf42 (chromosome 12 open reading frame 42)
- ADRA2B (adrenoceptor alpha 2B)
- TMEM231 (transmembrane protein 231)
- FRZB (frizzled related protein)
- RPL41 (ribosomal protein L41)
- CSAD (cysteine sulfinic acid decarboxylase)
- EMC1 (ER membrane protein complex subunit 1)
- MANEAL (mannosidase endo-alpha like)
- CDS1 (CDP-diacylglycerol synthase 1)
- UGT3A2 (UDP glycosyltransferase family 3 member A2)
- GOT2 (glutamic-oxaloacetic transaminase 2)
- SMN1 (survival of motor neuron 1, telomeric)
- AP4M1 (adaptor related protein complex 4 subunit mu 1)
- ENTREP3 (endosomal transmembrane epsin interactor 3)
- TMEM175 (transmembrane protein 175)
- SEC23IP (SEC23 interacting protein)
- CCL28 (C-C motif chemokine ligand 28)
- FAM133B (family with sequence similarity 133 member B)
- ZDHHC11 (zDHHC palmitoyltransferase 11)
- HPF1 (histone PARylation factor 1)
- FUT1 (fucosyltransferase 1 (H blood group))
- PRICKLE3 (prickle planar cell polarity protein 3)
- TMEM35A (transmembrane protein 35A)
- PHEX (phosphate regulating endopeptidase X-linked)
- MYB (MYB proto-oncogene, transcription factor)
- URM1 (ubiquitin related modifier 1)
- SLC16A8 (solute carrier family 16 member 8)
- IL17RA (interleukin 17 receptor A)
- MARCHF5 (membrane associated ring-CH-type finger 5)
- KMT5B (lysine methyltransferase 5B)
- MAN1A2 (mannosidase alpha class 1A member 2)
- RAC3 (Rac family small GTPase 3)
- PACSIN1 (protein kinase C and casein kinase substrate in neurons 1)
- CCDC157 (coiled-coil domain containing 157)
- ZFYVE27 (zinc finger FYVE-type containing 27)
- ATXN3 (ataxin 3)
- MCF2 (MCF.2 cell line derived transforming sequence)
- WDR24 (WD repeat domain 24)
- POFUT1 (protein O-fucosyltransferase 1)
- STXBP5L (syntaxin binding protein 5L)
- ADGRG5 (adhesion G protein-coupled receptor G5)
- FGFRL1 (fibroblast growth factor receptor like 1)
- XPR1 (xenotropic and polytropic retrovirus receptor 1)
- DGKB (diacylglycerol kinase beta)
- ZSCAN31 (zinc finger and SCAN domain containing 31)
- DNAJC25 (DnaJ heat shock protein family (Hsp40) member C25)
- RAB10 (RAB10, member RAS oncogene family)
- EIF4A1 (eukaryotic translation initiation factor 4A1)
- STAG1 (STAG1 cohesin complex component)
- ZNF235 (zinc finger protein 235)
- ZNF800 (zinc finger protein 800)
- RET (ret proto-oncogene)
- PHKG1 (phosphorylase kinase catalytic subunit gamma 1)
- SCO2 (synthesis of cytochrome C oxidase 2)
- BICD1 (BICD cargo adaptor 1)
- ZNF732 (zinc finger protein 732)
- MBOAT2 (membrane bound glycerophospholipid O-acyltransferase 2)
- CHAC1 (ChaC glutathione specific gamma-glutamylcyclotransferase 1)
- ITGB4 (integrin subunit beta 4)
- ASAP3 (ArfGAP with SH3 domain, ankyrin repeat and PH domain 3)
- CYB5A (cytochrome b5 type A)
- LRRC58 (leucine rich repeat containing 58)

Gene set: GNE
glucosamine (UDP-N-acetyl)-2-epimerase/N-acetylmannosamine kinase. The protein encoded by this gene is a bifunctional enzyme that initiates and regulates the biosynthesis of N-acetylneuraminic acid (NeuAc), a precursor of sialic acids. It is a rate-limiting enzyme in the sialic acid biosynthetic pathway. Sialic acid modification of cell surface molecules is crucial for their function in many biologic processes, including cell adhesion and signal transduction. Differential sialylation of cell surface molecules is also implicated in the tumorigenicity and metastatic behavior of malignant cells. Mutations in this gene are associated with sialuria, autosomal recessive inclusion body myopathy, and Nonaka myopathy. Alternative splicing of this gene results in transcript variants encoding different isoforms. [provided by RefSeq, Jul 2008] (NCBI Entrez Gene Database, 10020)
